Organism: Homo sapiens
Source: Harmonizome dataset LINCS L1000 CMAP Signatures of Differentially Expressed Genes for Small Molecules
Set type: small molecule perturbation
Association: gene-small molecule associations by differential expression of gene following small molecule perturbation
Measurement: gene expression by L1000 assay

Increased expression (23):
RRAGD, TSPAN12, EDN1, ZNF292, DDIT4, LOC100505650, SCGB2A1, ZBTB20, 1060P11.3, CORO1A, CPE, FHL1, BNIP3, PGK1, RNASET2, ACKR3, ALDOA, CYP4B1, SOX4, ENO1, SNX7, BMP2, ADM

Decreased expression (14):
ACSL1, BASP1, CA12, GLRX, HEBP1, IGFBP3, KIF20A, KRT14, MYC, NPY, NRIP1, PSD3, PSMD3, SLC1A1

Gene set: BRD-A24021119_NCGC00183696-01_VCAP_6.0_h_10.0_um
